Set: BRD-K37687095_AZD-8330_BT20_3_h_10_um
Species: Homo sapiens
Database: Harmonizome dataset LINCS L1000 CMAP Signatures of Differentially Expressed Genes for Small Molecules
Set type: small molecule perturbation
Association: gene-small molecule associations by differential expression of gene following small molecule perturbation
Measurement: gene expression by L1000 assay

Increased expression (8):
CFB, H1-2, MSN, ALG8, PAK1, SCD, GAD1, XK

Decreased expression (28):
AGR2, AHR, ANGPT1, AREG, DUSP4, EGR2, EGR3, EMP1, FOXG1, GATA3, HLA-DQB1, ID4, IER3, IGF2BP3, IGFBP6, IL13RA2, MAP7, MGP, NR4A1, NR4A2, NR4A3, PDE4B, PHLDA2, PSPH, TFF1,
TM4SF1, TMSB15A, UCHL1
